Organism: Mus musculus
Source: Enrichr library Drug Perturbations from GEO 2014
Set type: genes differentially expressed after treatment with a drug or compound
Resource: http://www.ncbi.nlm.nih.gov/geo/

Up-regulated or higher (46):
- 1810065E05Rik (RIKEN cDNA 1810065E05 gene)
- Agr2 (anterior gradient 2)
- Aldoa (aldolase A, fructose-bisphosphate)
- Calr (calreticulin)
- Cox6c (cytochrome c oxidase subunit 6C)
- Dnaja1 (DnaJ heat shock protein family (Hsp40) member A1)
- Dynll1 (dynein light chain LC8-type 1)
- Eno1b (enolase 1B, retrotransposed)
- Erdr1x (erythroid differentiation regulator 1 x)
- Cycs (cytochrome c, somatic)
- Gm6788 (predicted gene 6788)
- Gpr15lg (G protein coupled receptor 15 ligand)
- Gpx2 (glutathione peroxidase 2)
- Hsp90aa1 (heat shock protein 90, alpha (cytosolic), class A member 1)
- Hsp90ab1 (heat shock protein 90 alpha (cytosolic), class B member 1)
- Hspa5 (heat shock protein family A (Hsp70) member 5)
- Insl5 (insulin-like 5)
- Krt19 (keratin 19)
- Ldha (lactate dehydrogenase A)
- LOC630855
- Mdh1 (malate dehydrogenase 1, NAD (soluble))
- Mdh2 (malate dehydrogenase 2, NAD (mitochondrial))
- Mgst1 (microsomal glutathione S-transferase 1)
- Mptx1 (mucosal pentraxin 1)
- Mt2 (metallothionein 2)
- Pfn1 (profilin 1)
- Pgk1 (phosphoglycerate kinase 1)
- Prelid1 (PRELI domain containing 1)
- Psmb7 (proteasome (prosome, macropain) subunit, beta type 7)
- Psmc4 (proteasome (prosome, macropain) 26S subunit, ATPase, 4)
- Reg4 (regenerating islet-derived family, member 4)
- Retnlb (resistin like beta)
- Rpl7 (ribosomal protein L7)
- Rps17 (ribosomal protein S17)
- Rps8 (ribosomal protein S8)
- S100a10 (S100 calcium binding protein A10 (calpactin))
- Scd1 (stearoyl-Coenzyme A desaturase 1)
- Scd2 (stearoyl-Coenzyme A desaturase 2)
- Selenop (selenoprotein P)
- Slpi (secretory leukocyte peptidase inhibitor)
- Spink1 (serine peptidase inhibitor, Kazal type 1)
- Tfrc (transferrin receptor)
- Tpi1 (triosephosphate isomerase 1)
- Uqcrh (ubiquinol-cytochrome c reductase hinge protein)
- Zfp526 (zinc finger protein 526)
- Zg16 (zymogen granule protein 16)

Down-regulated or lower (95):
Abcb1a, Acly, Ahnak, Areg, Arl4a, Atf3, Atf4, Atp5mk, Btg2, Ca2, Ca4, Ccl6, Ccnd2, Ccni, Cd9, Cldn3, Cldn8, Cxcl10, Cyp2c55, D17H6S56E-5, Dmbt1, Dusp1, Egr1, Fos, Fxyd4,
Glul, Gsdmc, Gsn, H1f0, H1f2, H2bc24, H2bc4, H3f3b, H4c17, Hao2, Hbegf, Hmgcs1, Ier2, Ifit1, Ifit2, Igtp, Il18, Irf1, Isg15, Ivns1abp, Jun, Klf4, Klf5, Klf6, Klf9,
Krt18, Lgals9, Malat1, Mat2a, Mki67, Muc13, Neat1, Nr4a1, Nupr1, Oas1a, Oasl2, Oat, Pcbp2, Pigr, Ptp4a2, Pmp22, Rasd1, Rhob, Zfp36, Rsad2, Rtp4, Selenbp1, Shisa5, Slc20a1, Slc26a2,
Slc37a2, Slc60a1, Sptbn1, Srsf5, Stat1, Sult1a1, Sycn, Tceal9, Tff3, Tgm3, Thbs1, Tm4sf20, Top2a, Txnip, Ubc, Ugt1a1, Vmp1, Wfdc2, Xist, Zfand5

Gene set: ursodeoxycholic acid mus musculus gpl8321 gds4372 chdir
Study: GDS4372
